Organism: Homo sapiens
Source: Harmonizome dataset LINCS L1000 CMAP Chemical Perturbation Consensus Signatures
Set type: small molecule perturbation
Association: gene-small molecule associations by differential expression of gene following small molecule perturbation
Measurement: gene expression by L1000 assay

Increased expression (47):
HOOK2, TIMM22, TTLL3, SEZ6L, IL21R, STX17, CSF1R, ZNF3, IL1RAPL2, STAT5B, CGA, PDE3B, IKBKG, C11orf71, ADRA1D, NEAT1, COBLL1, RBM25, PIGL, PER3, MECP2, MICALL2, MAP7, PROZ, SSR4,
APBB3, CCNL2, PZP, SREBF1, SYNGR3, TSPYL4, LINC00115, FN1, GTPBP4, SLC7A4, UBA7, INSIG1, NEIL1, ATP5F1A, KCNA2, APOL5, MST1, PLXNA3, UQCRH, PCDH9, CXCL9, BPHL

Decreased expression (42):
- ZDHHC6 (zDHHC palmitoyltransferase 6)
- LDB2 (LIM domain binding 2)
- CCL15 (C-C motif chemokine ligand 15)
- NFATC3 (nuclear factor of activated T cells 3)
- DCAF6 (DDB1 and CUL4 associated factor 6)
- PPP2CA (protein phosphatase 2 catalytic subunit alpha)
- AFTPH (aftiphilin)
- COXFA4L2 (cytochrome c oxidase hypoxia associated subunit FA4L2)
- ZBTB18 (zinc finger and BTB domain containing 18)
- MAPKAPK5 (MAPK activated protein kinase 5)
- POLR3C (RNA polymerase III subunit C)
- AGER (advanced glycosylation end-product specific receptor)
- LAMA1 (laminin subunit alpha 1)
- FBXL18 (F-box and leucine rich repeat protein 18)
- DPP8 (dipeptidyl peptidase 8)
- ZNF35 (zinc finger protein 35)
- JCAD (junctional cadherin 5 associated)
- RAMP2 (receptor activity modifying protein 2)
- IL6 (interleukin 6)
- DLG4 (discs large MAGUK scaffold protein 4)
- PDCD1 (programmed cell death 1)
- PCDH1 (protocadherin 1)
- PPM1A (protein phosphatase, Mg2+/Mn2+ dependent 1A)
- PRSS12 (serine protease 12)
- CLDN5 (claudin 5)
- GALC (galactosylceramidase)
- PTK7 (protein tyrosine kinase 7 (inactive))
- CNKSR2 (connector enhancer of kinase suppressor of Ras 2)
- MICU2 (mitochondrial calcium uptake 2)
- EMCN (endomucin)
- RPRD2 (regulation of nuclear pre-mRNA domain containing 2)
- SASH1 (SAM and SH3 domain containing 1)
- CRABP2 (cellular retinoic acid binding protein 2)
- HCFC1R1 (host cell factor C1 regulator 1)
- TP53I11 (tumor protein p53 inducible protein 11)
- MYCBP2 (MYC binding protein 2)
- NOTCH3 (notch receptor 3)
- ADGRL2 (adhesion G protein-coupled receptor L2)
- ZNF205 (zinc finger protein 205)
- CSF3 (colony stimulating factor 3)
- HES1 (hes family bHLH transcription factor 1)
- VEGFD (vascular endothelial growth factor D)

Gene set: BRD-K72808738
